Screen: Cell-essential genes in 42-MG-BA
Species: Homo sapiens
Database: BioGRID ORCS
Description: Genes with a Scaled Bayesian Factor (BF) greater than 0 were identified as fitness genes (hits) for this cell line in this CRISPR screen. The modified BAGEL analysis computed gene-level BFs by the sgRNAs by averaging them instead of summing them. A 5% FDR threshold was used.
Cells: 42-MG-BA (Glioblastoma Cell Line)
Setup: Timecourse, 14 Days
Phenotype: cell proliferation
Library: Human CRISPR Library v.1.1 (CRISPRn, knockout, Cas9)
Format: Pool, negative selection
Genes scored: 17995
Analysis: BAGEL
Hit criterion: Score.1 (Bayes Factor) > 0.0
Study: Behan FM (2019), PMID 30971826

Hits (1169):
UBL5, SNRPF, SNRPE, SNRPD1, SMU1, SBDS, RPS25, RPS14, RPL34, RPL32, RPL31, RPL21, RPL18A, RPA3, RGPD6, POLR2B, PHB2, PFDN2, NSF, KIF11, GTPBP4, EIF1AX, EFTUD2, CCT6A, ARIH1,
ARF4, PRPF19, RAN, MED11, PSMA2, PMPCB, PRPF38A, GSPT1, CDK1, TUBB, RPL10A, WEE1, CTDP1, SF3B3, RPS4X, PRPF8, CRNKL1, POLD1, RRM1, RPL5, RPL36, YBX1, GTF2B, XAB2, POLR2A,
RPS20, LSM5, RPS7, RSL24D1, MAGOH, SNRPG, POLR2K, HINFP, BANF1, RPL8, RPS3, SNU13, RPL30, ABCE1, PHF5A, NARS1, CCT3, TRAPPC3, PUF60, RPL13, CPSF3, MAD2L1, CSE1L, PCNA, RPL7,
XRCC6, RBX1, EIF3B, ATP2A2, CDC27, MED31, RPA1, POLR2L, NOP58, LSM2, SNRPA1, RPL23, PSMC6, WDR33, PSMA3, PSMC5, GEMIN8, RPL19, CIAO3, SRP19, RPS23, URI1, CDC16, DAD1, NUBP1,
INTS9, AURKB, SKIC8, PSMA6, SRP54, ECD, DARS1, LCE1A, LSM7, EIF2B2, PPP1CB, SEC61A1, PSMB6, PSMA5, RPL17, TARDBP, RPL6, NCBP2, SNRPD3, MED4, PFDN6, RPL3, POLR2F, TOP2A, SUPT5H,
PRIM1, RPS12, CHMP2A, TXNL4B, TSR2, POLR3A, ALG2, USP39, POLR3B, HNRNPK, RPAP1, VPS25, BUD31, ORC6, RCC1, CHMP4B, GINS2, SPC25, SPOUT1, PRMT1, YJU2, PLK1, MARS1, KARS1, IARS1,
EIF2S3, RSL1D1, RPS15, WDR77, LTO1, SF3B5, CLP1, PRPF31, MIS12, TXNL4A, SOD1, PCID2, CCT4, LSM3, GPN2, PDAP1, ACTR10, MED6, RPS11, TCP1, RIOK1, RPL13A, PPAN, PSMD11, RPP14,
DDB1, EIF3A, RPS19, EIF4A3, PSMG4, SRSF7, RPLP2, PSMD7, CDC5L, RPF2, ERCC3, SF3B6, RPL37A, COPZ1, INTS4, SF3B4, DENR, SUPT16H, TTC27, VARS1, GPX4, RPA2, VPS28, UXT, NPM1,
EIF3F, ZNG1C, UBA52, CENPN, CDK11A, ESPL1, CARS1, CTNNBL1, COPA, POLR2I, NUDT21, RPL27A, PSMA1, NSL1, SRSF3, SEH1L, PRELID1, ALYREF, DBR1, GPN1, IMP3, ANKLE2, DYNC1I2, UBE2I, H2BC15,
NEDD8, POLR1F, RHEB, EIF2S2, LONP1, CCT2, DKC1, SNAPC1, EIF3I, CDC123, ARL2, DDX10, SRSF2, SF3B2, CDT1, RPS13, CENATAC, NCBP1, NEDD1, CKAP5, PSMB1, MFAP1, PPP1R7, CDC6, DHDDS,
RPS24, SNW1, CCNK, RPL24, GNL3L, NUTF2, KPNB1, PRC1, EIF4E, THOC2, SUPT6H, IGBP1, COPB1, RPL11, RPS5, TRMT112, ARGLU1, ANAPC10, CCNA2, RARS1, RBMX, SDAD1, ERH, LSM4, SMC1A,
POLR2H, PPIL2, STAG1, POLR2C, NDC1, TONSL, RRN3, SNUPN, NAA15, PHB1, MAK16, ARPC3, RNMT, SART3, RPS27A, POC1B-GALNT4, SENP6, RPL18, BCL2L2-PABPN1, CHEK1, RPL14, PAFAH1B1, CCT7, PTPN11, CDC23,
CDC26, ISY1, PSMA7, RTF2, RPS6, POTEI, BIRC5, SEC13, CDC7, RPL12, ATP5F1C, VRK1, RANGAP1, RBM17, BUD23, TIMM23, ISCU, PSMD3, SNAPC2, ACTL6A, IPO11, PRELID3B, U2SURP, PWP2, RPS8,
PMPCA, MPHOSPH10, RPL15, POLR2E, GNL3, SPC24, RPS16, SS18L2, PSMB3, RPL4, WDR70, PRPF4, SKP1, NRF1, WDR43, SRBD1, NVL, POLR2G, POLR2D, CWC22, SF1, SNF8, COPS5, SEC61G, RACK1,
ALG11, RPL38, DTL, ACTR2, SNAPC5, NELFCD, DNAAF10, KIN, BUB3, BARD1, SRSF1, USP5, SARS1, H2AC14, DSN1, RPL28, PSMD6, RUVBL1, NSA2, NHP2, UBA1, RPS15A, RPS18, TUBA1B, SMC6,
C19orf53, CCT8, PSMC4, H2BC9, UBE2M, RMP64, DDX59, VCP, CDC37, RPLP0, SPCS3, HEATR1, POLR1B, SNRPD2, YARS1, KAT8, POLR1C, UTP25, EEF1A1, NAA50, MZT1, ARL1, WDR73, PDRG1, SAP30BP,
ATP5F1D, SF3A1, NIP7, GTF2A2, DHX37, TUBGCP3, SNRPB2, PMF1, TAF1, NPLOC4, PNO1, CTCF, EEF2, CRKL, DDX47, POMP, ZCCHC9, TUBA1C, PSMA4, DDOST, DUT, EIF2B4, RNF113A, POLR3F, NPIPA5,
SCFD1, RBM14, TTK, ERVV-2, DHX15, POLE, FARSA, YWHAE, LAS1L, EXOSC8, RRM2, FDX2, RPS28, LCE1E, THOC7, CDC20, MED30, FAM133A, MED7, NAA38, WARS1, GRPEL1, NAT10, TANGO6, PPA1,
COX19, INTS8, NCKAP1, GAPDH, PAK1IP1, H2BC3, SLU7, UTP6, ISG20L2, LLPH, COPB2, SPANXN4, CDC73, RGS13, DDX56, INTS11, RPAP3, UBTF, DDX21, NUP85, DHX16, HCFC1, KRTAP9-2, RPP38, PSMD12,
MCM2, EIF2S1, SPDL1, MED20, SF3A2, USPL1, RRP15, ALDOA, MCM6, PSMB5, EPRS1, H3C13, SKA1, PREB, TOP1, SRP9, KANSL2, PGGT1B, CENPM, MCM7, CHAF1B, PPP3CB, PLGLB2, FKBP1A, EXOSC3,
RCL1, NUP43, RPL35A, U2AF1, YKT6, LARS1, SACM1L, MCM5, MAP2K4, MED22, RFC5, PISD, NCAPH2, NOP14, PSMC2, TSLIG1, KIF23, TOMM22, H2AC12, RPL7L1, SSU72, GEMIN6, PTTG1, CCNH, SPRTN,
PSMC3, TUBG1, UBA5, RPL27, PMF1-BGLAP, ABCB7, RUVBL2, UGT1A8, PSMB4, NAPA, CHMP6, TAF13, PKMYT1, HARS1, TUT1, PCYT1A, CPSF2, NUS1, MDN1, XPO1, GOLGA6A, INTS2, CDC45, RPS2, EIF3C,
GTF2E1, RPS21, EIF1AD, RPL26, DDX20, NOL10, RPL7A, CDK7, WDR75, TARS1, HIGD1A, PPP1R11, PSMB7, NDC80, LSM6, SNRNP35, CINP, RBBP4, RABGGTB, DPH3, RPSA, COPS4, RIOK2, PDCD7, GEMIN5,
CENPE, NUP93, TIPIN, CENPC, LYRM4, NUP160, CDK9, TSR1, UFC1, POP1, SGO1, RSPH10B, MT1E, SDE2, RPS9, ILF2, HAUS3, GINS4, FSAF1, DONSON, GTF3C1, EIF4E2, POP4, TRAPPC2, DYNC1H1,
LCE2A, WDHD1, NLE1, TBCB, CCT5, MTREX, DDX52, MED28, GINS1, ABCF1, TSG101, SRRT, NUF2, SUCLA2, EIF3D, DNAJC19, HNRNPL, NUP98, TRAPPC11, CPSF6, INTS10, TIMM17A, URB2, RBM8A, CLTC,
CCDC59, ARPC4, FBXO5, RACGAP1, TRAPPC13, FBL, MTBP, PHAX, AK6, UFD1, ALG1L1P, EXOSC1, ZNG1A, ANAPC2, PSMG3, ERLN, EXOSC7, NSMCE2, TOP3A, POLD3, FCGR1BP, EIF3G, RBM39, XRCC5, SMC5,
TIMM10, TICRR, KRTAP4-11, NSFL1C, DDX49, CIAO2B, BCAS2, LRRC37A3, RRP9, TAF10, ZNF98, RPL23A, GRB2, NUP214, CHMP3, LUC7L3, NUP205, SSRP1, COPS8, RAD21, SUPT4H1, ABCA6, GGPS1, NUP88, ALG13,
KRTAP9-4, CENPI, ZWINT, H2BC4, IPO13, EIF5, EXOSC2, INO80, UTP20, CLNS1A, DGCR8, DNTTIP2, MED21, PCMTD2, ICE1, WDR3, RAD17, UBB, PGAM4, NDOR1, UBR4, DNAJA3, CPSF4, GARS1, WDR18,
DCTN5, USP7, PPWD1, IK, TAF1B, PPP1R10, IQCB1, GPN3, LSM12, TMA16, RFC1, NCAPG, COPS6, LEO1, GEMIN4, PSMG2, ERCC6L, ARFRP1, VIRMA, SPCS2, RINT1, LEKR1, RAD51, PSMD13, SMG1,
KLF16, RBM25, MRPL48, FRG2C, RASA4B, MRE11, SCD, DDX54, ACTR3, SNRNP70, HTATSF1, RAMAC, COPG1, FXN, DDX6, NHLRC2, SNRNP200, SMC2, AGL, PTPN23, HNRNPC, THOC5, SLC35B1, ICE2, WDR36,
NOP10, RPLP1, NACA, SSX3, SETD1A, WDR74, NIFK, NMD3, HEPN1, SMARCA5, C2orf15, POLR3E, TAF6, PPP4C, ZNF480, BMS1, COPS2, CFAP47, BRF1, CRCP, POLR3H, PWP1, SIN3A, FRS2, PRPF38B,
FCF1, DTWD1, GGTLC1, BPTF, SCAF1, FAM86B1, DNAJC9, PDCD5, RPAP2, TUBGCP4, KNL1, DCTN4, LDHA, SLC25A40, BTBD7, AQR, CDADC1, DIS3L2, PHGR1, SF3B1, UBE2V1, TRAPPC8, TCOF1, CSNK2B, QARS1,
DPY30, PRKRIP1, PRPF6, CLCC1, DYNLRB1, HSPA5, DNM1L, GTF3C2, UBE2N, PDGFRA, RPL35, HSPE1, ARCN1, RNF103-CHMP3, ELP4, CIAPIN1, PSMD2, RRP36, NOP2, ZNF143, POLA1, KRTAP5-7, PAGE2, TOMM40, ERGIC2,
TTC1, DHX8, GGTLC2, ZRANB2, UPF2, IMP4, DHX9, SMG6, TIMELESS, GLOD5, PPP1R8, SNRNP27, PITRM1, ANKMY2, MRPS10, RAD51C, RBBP5, TAF1A, RPP30, SFPQ, CRIPT, SYCP1, NOP9, NOL8, PPP1R42,
TMEFF2, ARMC7, MRPS14, GTF3C5, IFNA5, AHCTF1, HMGN2, HIKESHI, PELP1, TVP23C-CDRT4, HSCB, ME1, GPS1, MIPOL1, RPL36A, AIRIM, PSMC1, SSX2, GTF2H4, TP53RK, SLBP, ORC4, ARHGAP11A, KRTAP5-6, ANAPC5,
SVIP, SNAPC3, LGI1, DEFB129, EIF1, VCX2, PFDN1, KIFBP, MAGED4B, RPP40, EWSR1, SNX6, ZBTB11, DTYMK, RNF11, YAE1, FARSB, WDR5, NAA16, COX20, CKS2, XRN2, PARN, ORC1, STRAP,
TIMM9, IDI1, CETN2, XRCC4, PSMB2, NOB1, ERCC2, TINAG, PNPLA8, EIF2B5, HNRNPA2B1, PFDN4, ATP5MJ, SNRNP25, TEX10, PPP2R3C, INTS7, NUP54, ELL, NDUFC2-KCTD14, TRAPPC1, PPIL4, RANBP2, CDK2, SRSF10,
TBCD, SNAPC4, FANCL, ANAPC1, MIS18BP1, MGAT4A, NOP53, GPKOW, SNTA1, GOLGA6B, SURF6, TTI1, ZNHIT6, MRPL30, THOC1, FAR2, DDX3X, ESS2, F2R, MIX23, NGDN, ZC3H8, COPE, NAPG, GATAD1,
DEFB106B, PPP2R1A, NFYB, HCAR1, RPS29, MTOR, P4HA1, RPL10, NDUFAB1, DNAJB4, SKAP2, NOM1, ILF3, RBM22, NUP153, WTAP, ZNF501, RRP7A, CNTNAP3B, INCENP, PLK4, PPP2R2A, CAND1, SYMPK, BRF2,
TRRAP, RNPS1, UBE2C, ZNF431, TRIM49, DAP3, EXOSC5, CASP3, RFC4, GTF3C4, TRNT1, CENPW, SEC22A, COCH, ADAR, CIMAP3, WDR12, OPA1, DCUN1D1, MANSC1, EMC1, TBCE, XRN1, FNTA, CARM1,
PGS1, PAM16, AAMP, DHX36, LYPLAL1, ATR, DNAJB6, ARL5A, KIF18A, 9142, TRAPPC5, CFAP298, UGT1A5, NCAPG2, CD9, SAE1, SERP1, C1D, GTF2H3, BRAT1, NOP16, NFYC, ELP3, CDCA8, SERPINB6,
GULP1, PTK2, MTERF3, PCBP1, WDR46, ZNF212, POLR1A, MED10, DHFR2, WDR25, EMC2, USP10, MRPL11, NOP56, MLLT3, SMC4, NUCLEOLIN, GRWD1, PAIP1, VNN2, FTSJ3, PPP1R12A, ANAPC4, RBBP6, MCM3,
RPL37, PRAMEF10, SNRNP40, RAE1, MED1, PPP2R1B, ZNF486, ITM2B, NANP, RNGTT, CMTR1, FAM91A1, KCMF1, TIMM22, POLR1D, SPMIP10, TRIM37, GNB1, GTF2H1, TIMM29, PAPOLA, SUGT1, HSP90B1, PLA2G10, CCDC148,
AATF, MSANTD4, CEP70, HYPK, UBA2, CHCHD7, CCNT2, SMG5, RRP1, SOCS5, PRKAG1, VN1R1, ZNF443, RCOR1, MED14, VMP1, DIMT1, ELP2, BCL2L1, 729574, XRCC2, POM121C, ELAC2, NEK5, HSPA8,
OARD1, H2BC11, FAAP24, VN1R2, SYS1, UGT1A7, AFG2A, IFIT5, PRDX3, MMS22L, AURKA, PIGW, HNRNPM, RBM44, NCAPD3, CHAF1A, SLFN12L, EED, U2AF2, ELOB, PSMD4, BBS12, STK4, LIMS3, CIAO1,
DROSHA, PRPF40A, WDR55, NUP58, LCE1C, POLR3K, H2AC17, HIBCH, PPP1CA, BCCIP, BRD8, FNBP1, PPL, NUDT4, TNPO3, EXOSC4, CCDC91, CACNG6, FAM133B, RSPH9, SNX13, USP37, RBBP8, CLXN, TIMM13,
UBE2D2, EP300, MAJIN, SUDS3, GTF2F2, HNRNPH1, SPINK14, NOL6, RBM11, TUBGCP2, TMEM42, LUC7L2, CHCHD4, ISCA1, PPP6R2, MCMDC2, ZNF43, CIMIP1, CENPK
